Organism: Homo sapiens
Source: Harmonizome dataset LINCS L1000 CMAP Signatures of Differentially Expressed Genes for Small Molecules
Set type: small molecule perturbation
Association: gene-small molecule associations by differential expression of gene following small molecule perturbation
Measurement: gene expression by L1000 assay

Increased expression (13):
- TRDV3 (T cell receptor delta variable 3)
- GPX3 (glutathione peroxidase 3)
- CD24 (CD24 molecule)
- TLR4 (toll like receptor 4)
- CRYAB (crystallin alpha B)
- FABP7 (fatty acid binding protein 7)
- GPRC5B (G protein-coupled receptor class C group 5 member B)
- CLU (clusterin)
- CDC42 (cell division cycle 42)
- TMPRSS3 (transmembrane serine protease 3)
- BMP2 (bone morphogenetic protein 2)
- KRT19 (keratin 19)
- MMP7 (matrix metallopeptidase 7)

Decreased expression (4):
AGR2, CEACAM5, HOXC6, LAPTM4B

Set: BRD-K37206356_-666_MCF7_6.0_h_10.0_um
